Gene set: CPC008 VCAP 6H-ncgc00183913-01-10.0
Species: Homo sapiens
Database: Enrichr library LINCS L1000 Chem Pert
Set type: genes differentially expressed after treatment with a drug or compound
Resource: https://clue.io/

Up-regulated or higher (15):
AKT3, ANKRD49, APAF1, BABAM2, BICD1, CA5BP1, CCNH, CDKN2A, CHD3, DNAH3, DSP, ELK4, FLT1, MAN2B1, PSMC6

Down-regulated or lower (19):
- ALX3 (ALX homeobox 3)
- APMAP (adipocyte plasma membrane associated protein)
- ATOSB (atos homolog B)
- C6orf62 (chromosome 6 open reading frame 62)
- CALU (calumenin)
- CIZ1 (CDKN1A interacting zinc finger protein 1)
- CLTA (clathrin light chain A)
- COQ7 (coenzyme Q7, hydroxylase)
- CTNNA1 (catenin alpha 1)
- CYCS (cytochrome c, somatic)
- FEZ2 (fasciculation and elongation protein zeta 2)
- HLA-DRA (major histocompatibility complex, class II, DR alpha)
- HUNK (hormonally up-regulated Neu-associated kinase)
- IGFBP1 (insulin like growth factor binding protein 1)
- IGFBP2 (insulin like growth factor binding protein 2)
- PDIA6 (protein disulfide isomerase family A member 6)
- PIGF (phosphatidylinositol glycan anchor biosynthesis class F)
- SHTN1 (shootin 1)
- TMEM230 (transmembrane protein 230)
